Organism: Homo sapiens
Source: Enrichr library LINCS L1000 Chem Pert Consensus Sigs
Set type: genes differentially expressed after treatment with a drug or compound
Resource: https://maayanlab.cloud/sigcom-lincs/#/Download

Up-regulated or higher (245):
ABLIM1 ACKR3 ADA2 ADGRG6 AK4 AKR1B10 AKR1C1 AKR1C2 ALB ALDH3A1 ALDH6A1 ALDH9A1 ALDOB ANK2 ANPEP ANXA10 ANXA11 ANXA6 APOL1 APOL3 AQP1 ARG1 ARHGEF6 ATP5F1A ATP5F1B
BBOX1 BIN1 BTBD3 C7 CA12 CALML5 CARMIL1 CASP10 CAV2 CD200 CD40 CDA CHL1 CLDN10 COL3A1 COL6A1 COTL1 CPD CPS1 CREB1 CRHBP CRIP1 CRYBG1 CSTA CXCL12
CXCL5 CXCL6 CYBA CYP2C18 DAPK1 DDX3Y DEFB1 DIRAS3 DMD DMXL2 DPH2 DUOX2 DYNLL1 EGLN1 EGR2 EIF1AY EIF3F EIF5 F2RL1 FABP4 FABP5 FABP7 FAM171A1 FBXL12 FGA
FMO1 FSCN1 G0S2 GABRP GASK1B GATM GDI2 GIMAP4 GIMAP6 GNAI1 GNAS GNG11 GOLM1 GPM6B GPRC5B GRAMD1C GSTA1 GSTM3 GSTP1 HAL HK3 HLA-DQA1 HLTF HNMT HOPX
HOXB7 HS3ST1 HSP90AA1 HSPA1A HSPD1 IARS2 ID1 ID4 IDE IFI44 IFI44L IFIT2 IFIT3 IFITM3 IGFBP4 IKZF1 IL15 IL17RA IL1RN IMPDH2 INAVA IRF1 JADE1 JUN KCNJ16
KDM5D KLF2 KLF4 KLK13 KRT1 KRT2 KRT5 KYNU LAPTM4B LMO4 LPL LY6D LY75 MAGEA3 MAGEA6 MAL MAMLD1 MARCKS MECOM MMP12 MMP7 MT1E MT1F MT1G MT1H
MT1HL1 MT1X MT2A MUC5AC MX2 MYRF NBPF10 NDN NDUFV2 NFATC3 NID1 NLRP2 NR2F2 NRP1 OAS2 OASL PBX1 PCDH9 PDE4B PDZK1IP1 PEBP1 PEG3 PELI2 PGAM1 PGD
PIK3CD PLBD1 PLCL2 PLLP PNMA1 PODXL PPFIBP2 PPIF PRDX1 PRDX4 PRSS21 PSAT1 PSCA PTPRZ1 PTX3 RBMS1 RBP4 RELB RNASET2 RNF167 RPS5 RTL8C S100P SCGB1D2 SELENOP
SERPINB3 SERPINB4 SERPINE2 SET SLC25A3 SLC27A2 SLC2A10 SLC2A5 SLC43A3 SMAD3 SORD SPATS2L SPP1 SPRR1B SRGN SUCLG2 TACSTD2 TALDO1 TBL1X TCN1 TCP1 TF TFF1 TFPI TGFBR2
TGFBR3 TLR4 TM4SF4 TMEM45A TNFAIP2 TNFSF10 TSPAN8 TUBA4A TUBB2A TXN TYRP1 UCHL1 UMOD VNN1 WASHC4 WWTR1 XPO7 XRCC5 ZEB1 ZNF586

Down-regulated or lower (249):
CYFIP2, ABCC4, OGDH, AGAP1, MN1, GREM1, LRRC1, SHC1, OBSL1, PTGS2, CHST1, SEZ6L2, APOC1, SSBP2, LYZ, MAP7, SLC14A1, NXN, EMP2, CITED1, RNF115, HMGCS1, ADRB2, PLA2G7, FAAH,
ST6GALNAC5, CNOT3, ASPN, RAD21, KCNS3, CAPN1, FBLN1, ARMC9, TNFRSF12A, SPTSSA, THBS1, DAAM2, CXCL9, ZG16, COX17, SLC1A3, TPSB2, MED13, PLXND1, MAPT, ADGRF5, XYLT1, CXCL13, SLC38A1, SOCS2,
TRAPPC3, CKS2, ELN, MMP9, TLN1, RGS13, CLGN, MSMO1, HMOX1, MS4A12, PCGF1, SPAG1, MYLK, PEG10, SMURF2, COL10A1, SNAP29, GLIPR1, COMP, PNKP, IL1A, BIK, OAZ3, RGS5, SPARCL1,
INHBA, CCNB2, CADM1, TMEM106C, PAIP1, LEF1, SFRP4, TMEM158, PLXNA2, BCAM, PLAT, TPSAB1, ADCY9, TSPAN13, IGLL1, NEDD9, TLE2, AREG, CACNA2D2, ACADVL, HPGDS, NPTX2, RTN2, CNPY3, MICAL2,
TRIB3, NIT1, MRPS2, TSC22D1, PCLO, SFTPD, PTHLH, CST7, WASF1, TPM2, PFKM, MGP, JCHAIN, MCOLN1, PCP4, CPB1, EPCAM, ITGBL1, MMP10, ADGRE2, DPM3, SMC1A, GAS6, PTN, SYBU,
FIS1, PEX11A, CLCA1, REEP1, VEGFA, STK39, LPCAT1, PHACTR2, PRKAR2B, TUFT1, CFB, HCFC1R1, COL4A5, RNF43, TBC1D8, GPRC5A, PRKCH, C1QTNF3, ITGAE, ATP13A3, KRT20, NEU1, JMJD6, AHR, CCN3,
POLG2, NVL, HAUS3, LRRC15, AMDHD2, NBEA, OSBPL10, ZMAT3, FADS2, NNMT, CD7, GDF15, PTMS, TYROBP, GPNMB, TXNDC9, MFAP5, FST, HSD17B6, SPRY2, SLC7A5, KCNK3, MMP3, CEMIP, NANS,
MMP1, VPS13A, SYT1, CORO2A, S100A8, SPRED2, TFAP2C, TESK1, SLC26A2, FDPS, ATP8A1, APOE, FASN, FKBP14, NUPR1, ADI1, PLK2, KANK1, LAMP5, CAMK2N1, CD177, PITPNC1, DEPTOR, PDGFRL, MTRR,
DACH1, SLC26A3, LMO3, GJA1, GUCA2A, EPHB2, BMP4, PTK7, ABCA3, CLDN4, SLIT2, SCD, HDAC9, IL20RA, FUCA1, PRSS8, P2RX5, EXOC3, PLPP2, SDC1, TMEM131, MDK, FBN2, SCUBE2, FBXO11,
FUT1, FAM8A1, BEX1, LBH, TBC1D2, C1QA, EXT1, IPO13, CD9, SMTN, IRX4, ARNT2, MAD2L1, SPRY4, TNNT1, BSG, PANK3, DNAJC12, IL7R, TEX2, LGR5, ALOX15B, PKP2, STK26

Set: Idebenone
